CRCGN011_HEPG2_24H:M23
Homo sapiens, Harmonizome dataset Carcinogenome Chemical Perturbation Carcinogenicity Signatures

sodium (e)-2-[4-(dimethylamino)phenyl]diazenesulfonate 1.36 um perturbation at 24 h in HEPG2 (Carcinogenome)

Set type: small molecule perturbation
Association: gene-small molecule perturbation associations by differential expression of gene following small molecule perturbation
Measurement: gene expression by L1000 assay

Increased expression (49):
HERC6, SQOR, PNKP, P4HTM, PPARG, STIMATE, NOTCH1, CSK, NUDT9, UBQLN2, ADRB2, CXCR4, CCL2, WDTC1, ATP11B, IKBKE, MAST2, NOSIP, JADE2, GRB10, CYP2F1, COL11A1, UTP11, PRR16, SOCS2,
SLC5A5, CYCS, CAPN10, PRB2, GPATCH8, ORMDL2, HTR6, ARHGEF28, EDA2R, MEST, EPHA3, CD40, MUC5AC, TG, PTGFR, PRB4, CST2, RPL10L, SRFBP1, GTF3A, MAN2B2, PDCD6IP, SLC28A1, PYCR1

Decreased expression (26):
TRIB3, MRPS2, CNDP2, LDHD, CCNB2, VAT1, CASP7, TLCD3A, ADI1, CDC20, HMG20B, GDF15, XPO7, GNAS, GNA11, ST6GALNAC2, CPNE3, TBX2, LSM5, NPDC1, ZNF135, EDEM1, MCOLN3, FABP5, PDE9A,
ENPEP
